# Tolmetin_NCI-H460

Organism: Homo sapiens
Source: Harmonizome dataset Tahoe Therapeutics Tahoe 100M Perturbation Atlas
Set type: drug perturbation
Association: gene-drug perturbation associations by differential expression of gene following drug perturbation
Measurement: gene expression by RNA-seq

Tolmetin perturbation in NCI-H460 cell line (Tahoe Therapeutics)

Increased expression (100):
- ASPH (aspartate beta-hydroxylase)
- CDH11 (cadherin 11)
- HSP90B1 (heat shock protein 90 beta family member 1)
- DST (dystonin)
- TRIO (trio Rho guanine nucleotide exchange factor)
- HSPA5 (heat shock protein family A (Hsp70) member 5)
- SPTBN1 (spectrin beta, non-erythrocytic 1)
- DYNC1H1 (dynein cytoplasmic 1 heavy chain 1)
- EFNA5 (ephrin A5)
- HSP90AB1 (heat shock protein 90 alpha family class B member 1)
- PSD3 (pleckstrin and Sec7 domain containing 3)
- HNRNPA2B1 (heterogeneous nuclear ribonucleoprotein A2/B1)
- MCL1 (MCL1 apoptosis regulator, BCL2 family member)
- EPB41L3 (erythrocyte membrane protein band 4.1 like 3)
- RPL3 (ribosomal protein L3)
- GRAMD1B (GRAM domain containing 1B)
- ITPRID2 (ITPR interacting domain containing 2)
- MYH9 (myosin heavy chain 9)
- PDE10A (phosphodiesterase 10A)
- PGK1 (phosphoglycerate kinase 1)
- GBE1 (1,4-alpha-glucan branching enzyme 1)
- HSPD1 (heat shock protein family D (Hsp60) member 1)
- LIMCH1 (LIM and calponin homology domains 1)
- MYOF (myoferlin)
- FNDC3B (fibronectin type III domain containing 3B)
- NAMPT (nicotinamide phosphoribosyltransferase)
- SAMD4A (sterile alpha motif domain containing 4A)
- MSN (moesin)
- CRIM1 (cysteine rich transmembrane BMP regulator 1)
- HSPA8 (heat shock protein family A (Hsp70) member 8)
- PM20D1 (peptidase M20 domain containing 1)
- NPM1 (nucleophosmin 1)
- HNRNPA1 (heterogeneous nuclear ribonucleoprotein A1)
- DCBLD2 (discoidin, CUB and LCCL domain containing 2)
- ATP2B1 (ATPase plasma membrane Ca2+ transporting 1)
- DOCK4 (dedicator of cytokinesis 4)
- CANX (calnexin)
- PABPC1 (poly(A) binding protein cytoplasmic 1)
- HNRNPU (heterogeneous nuclear ribonucleoprotein U)
- EEF1A1 (eukaryotic translation elongation factor 1 alpha 1)
- EIF1 (eukaryotic translation initiation factor 1)
- SPTAN1 (spectrin alpha, non-erythrocytic 1)
- CXCL8 (C-X-C motif chemokine ligand 8)
- PYGL (glycogen phosphorylase L)
- FLNB (filamin B)
- ERRFI1 (ERBB receptor feedback inhibitor 1)
- TGFBR1 (transforming growth factor beta receptor 1)
- BZW1 (basic leucine zipper and W2 domains 1)
- HYOU1 (hypoxia up-regulated 1)
- TPM3 (tropomyosin 3)
- KYNU (kynureninase)
- PJA2 (praja ring finger ubiquitin ligase 2)
- USP9X (ubiquitin specific peptidase 9 X-linked)
- AGAP1 (ArfGAP with GTPase domain, ankyrin repeat and PH domain 1)
- LAMC1 (laminin subunit gamma 1)
- COL8A1 (collagen type VIII alpha 1 chain)
- SRRM2 (serine/arginine repetitive matrix 2)
- CALR (calreticulin)
- SLC38A2 (solute carrier family 38 member 2)
- TNIP1 (TNFAIP3 interacting protein 1)
- AHNAK (AHNAK nucleoprotein)
- APP (amyloid beta precursor protein)
- MDM2 (MDM2 proto-oncogene)
- HNRNPH1 (heterogeneous nuclear ribonucleoprotein H1)
- PDIA6 (protein disulfide isomerase family A member 6)
- PCBP3 (poly(rC) binding protein 3)
- TMSB4X (thymosin beta 4 X-linked)
- ANXA1 (annexin A1)
- ENO1 (enolase 1)
- CTSC (cathepsin C)
- HDLBP (high density lipoprotein binding protein)
- RPS2 (ribosomal protein S2)
- SPOCK1 (SPARC (osteonectin), cwcv and kazal like domains proteoglycan 1)
- PDIA4 (protein disulfide isomerase family A member 4)
- PPFIA4 (PPFI scaffold protein A4)
- RPL4 (ribosomal protein L4)
- EEF2 (eukaryotic translation elongation factor 2)
- ITGB1 (integrin subunit beta 1)
- NFE2L1 (NFE2 like bZIP transcription factor 1)
- CUL4B (cullin 4B)
- COL5A2 (collagen type V alpha 2 chain)
- YWHAZ (tyrosine 3-monooxygenase/tryptophan 5-monooxygenase activation protein zeta)
- RGS2 (regulator of G protein signaling 2)
- APLP2 (amyloid beta precursor like protein 2)
- H1-4 (H1.4 linker histone, cluster member)
- DNAJC5 (DnaJ heat shock protein family (Hsp40) member C5)
- NRCAM (neuronal cell adhesion molecule)
- NONO (non-POU domain containing octamer binding)
- KDM3A (lysine demethylase 3A)
- PRELID2 (PRELI domain containing 2)
- HUWE1 (HECT, UBA and WWE domain containing E3 ubiquitin protein ligase 1)
- RPH3AL (rabphilin 3A like (without C2 domains))
- PRKAR1A (protein kinase cAMP-dependent type I regulatory subunit alpha)
- EZR (ezrin)
- EIF4A1 (eukaryotic translation initiation factor 4A1)
- ANKRD11 (ankyrin repeat domain 11)
- SERPINE2 (serpin family E member 2)
- NCOR2 (nuclear receptor corepressor 2)
- OGA (O-GlcNAcase)
- SOD2 (superoxide dismutase 2)

Decreased expression (100):
GAPDH CYP1B1 VIM RPLP1 CD55 FTL FTH1 TMSB10 PLCB1 TFPI2 RPL35A SEMA3A DPP10 RPL9 ZC3HAV1 RPS6 TPT1 ATP5F1B WARS1 RPS24 RPL31 COL4A5 PTPN12 S100A6 SOX4
POTEF HLA-B TM4SF1 RPLP2 RPL36A NT5C2 HSP90AA1 BTG1 RPS29 S100A10 BCAS3 OSMR TIMP1 MFSD12 LAMA5 RPS23 RPL37A RPS13 PITPNC1 VDAC1 RPL28 EGR1 RPL39 TNFAIP3 RPLP0
BSG RBMS3 NALF1 GNGT1 RPS28 RPS14 RPL38 PFN1 AKR1C1 LSAMP PDLIM5 TBCA RPS16 RPL36 SLC7A2 IFIH1 P3H2 HLA-A NDRG1 RPL26 ERC2 TMEM165 HMGA1 FNDC3A RPL12
RPS21 RPS25 RPL30 IER3 ABLIM1 RPS27 DDX60 UBE2R2 ATRX TUBA1B SLC25A6 MAP3K2 PCDH15 CLMP RPS19 ISG15 TGFBI PERP IMMP2L S100A11 ULK1 DGKD RANBP17 DHRSX RPL34
